Experiment: SETDB1 KO MOUSE GSE28593 CREEDSID GENE 2205 UP
Species: Mus musculus (genes given as human orthologs)
Database: ChEA3 benchmark signatures
Content: genes that go up after a single transcription factor is knocked out, knocked down or overexpressed (GEO study)

Genes (379):
ACTA1, ADM, ADTRP, AFAP1L1, AFAP1L2, AHNAK2, AMFR, AMZ1, ANKRD1, ANTXR2, ANXA1, ANXA3, ANXA4, ANXA5, APP, ARHGAP8, ARHGEF37, ARHGEF5, ARID3A, ARL4C, ASB12, ASB13, B2M, B4GALT4, BAIAP2L1,
BARX1, BATF3, BCOR, BGN, BHLHE40, BMP1, BMP8B, BST1, BTBD18, CAPN2, CARD10, CASP8, CAST, CAVIN3, CCDC184, CCDC68, CCN1, CCN4, CD28, CDA, CDC50B, CDCP1, CDKN1C, CEBPB, CHDH,
CHST1, CHST11, CHST12, CHST5, CITED1, CLDN23, CLDN3, CLDN4, CLDN7, CLEC10A, CLN6, CMTM3, CMTM8, CNN1, CNN2, COL4A1, COL4A2, COLEC12, COPZ2, COX7B2, CPEB1, CPEB2, CPM, CREB3, CRIM1,
CRIP1, CRLF2, CRYAB, CRYBG1, CSF1, CSF1R, CSRP1, CSTB, CTDSPL, CTHRC1, CXCL10, CXCL16, CYBA, CYP2R1, DAZL, DBN1, DLEU2, DLK2, DMKN, DMRTA2, DSC2, DSP, DUSP22, DUSP5, DYSF,
ECSCR, EEIG2, EFHD2, EFNB1, ELOVL1, EMP3, ENKUR, EPS8L2, ERRFI1, ESPN, ETS1, EVA1B, EXOC3L4, F2R, F3, FAM107B, FAM89A, FARP2, FETUB, FGFBP1, FHIP1A, FHL2, FILIP1L, FLNC, FLT1,
FNDC3B, FOS, FOSL2, FRMD6, FSTL3, FURIN, FXYD3, FXYD5, GADD45G, GATA2, GATA3, GBE1, GBP2, GCNT1, GLIPR2, GNG12, GPAT3, GPR50, GPRC5A, GRAMD4, GRINA, GSN, GTSF1, H19, HACD1,
HACD4, HAND1, HILPDA, HINT3, HOXD1, HPSE, HSF5, HSPB2, HTR1D, IER3, IFFO2, IFNGR1, IGF2, IGFBP4, IGFBP6, IL23A, IL24, ILK, IRF2, IRF6, IRS1, IRS2, IRX3, ISG15, ISG20,
ITPRIPL2, JADE3, JAK2, JAZF1, JDP2, JUN, KCNK6, KCTD10, KLF6, KRT18, KRT19, KRT20, KRT7, KRT8, LAD1, LCP1, LDOC1, LGALS1, LGALS3, LHFPL2, LHX2, LOXL2, LOXL4, LRP10, LRRC8C,
LSP1, LTBR, LZTS2, MAL, MAN1C1, MAP3K8, MAP7D1, MAPKAPK2, MARVELD2, MBNL3, MEP1B, MFHAS1, MGLL, MICALL1, MIR22HG, MLKL, MMP12, MMP14, MMP9, MORC4, MOV10L1, MOXD1, MPZL3, MSN, MXRA8,
MYO1C, NDRG1, NEFM, NEXN, NPPB, NPR2, NR1I4, NRBP2, NRK, NRN1, NUAK1, NUDT18, OCLN, OSBPL5, P3H4, P4HA2, PARD6B, PARP4, PARVA, PCDH1, PDE5A, PDGFB, PDLIM2, PERP, PHLDB2,
PIK3IP1, PKDCC, PLAC1, PLAUR, PLCXD2, PLEKHG2, PLEKHO1, PMP22, PODXL, PPBP, PRND, PRNP, PROCR, PROM1, PROSER2, PRPH, PRR5L, PRSS23, PRSS8, PRTG, PTGES, PTPN20, PTPN9, PTRH1, PXDC1,
PXDN, PYGL, RAB11FIP5, RAB32, RASD1, RASL10A, RBM46, RBMS1, REEP5, RELL1, RETREG1, RHOB, RHOC, RHOQ, RHOU, RIN3, RNF103, RNF217, RRAS, S100A11, SACK1F, SAMD4A, SAT1, SBSN, SCARA3,
SCT, SELENON, SEMA4C, SEPTIN4, SERPINB9, SERPINE1, SERPINH1, SETD7, SFI1, SGMS2, SH3GLB1, SH3RF2, SLAMF9, SLC22A23, SLC25A24, SLC25A31, SLC30A2, SLC34A2, SLC35F5, SLC36A4, SLC44A3, SLCO2A1, SNX33, SORCS2, SOS2,
SOWAHB, SPART, SPECC1, SPZ1, ST3GAL5, STARD10, STBD1, STX7, SYCP2, SYCP3, TACSTD2, TAF7L, TAGLN, TCHH, TESK1, TEX101, TEX12, TGFB1I1, TGM2, THBS1, TINAGL1, TLCD3A, TMBIM1, TMC4, TMEM130,
TMEM37, TMPRSS2, TNFRSF12A, TNFRSF1A, TNFRSF9, TNS4, TPM1, TPM2, TPM4, TRPV2, TSPAN2, TSPAN9, TULP1, UBE2H, UBE2J1, ULK2, UNC5B, UPK3BL1, VAMP8, VGF, VGLL3, VNN1, WNT4, WNT7B, WT1,
YAF2, ZFP36, ZFP37, ZMAT1
